CPC006 A549 6H-gemcitabine-0.08
Homo sapiens, Enrichr library LINCS L1000 Chem Pert

Set type: genes differentially expressed after treatment with a drug or compound
Resource: https://clue.io/

Up-regulated or higher (54):
- ABHD6 (abhydrolase domain containing 6, acylglycerol lipase)
- ABI2 (abl interactor 2)
- ADRA1A (adrenoceptor alpha 1A)
- AOX1 (aldehyde oxidase 1)
- AP2S1 (adaptor related protein complex 2 subunit sigma 1)
- APOE (apolipoprotein E)
- ARL4A (ARF like GTPase 4A)
- ASCL1 (achaete-scute family bHLH transcription factor 1)
- BIRC5 (baculoviral IAP repeat containing 5)
- BRD3OS (BRD3 opposite strand)
- BTBD7 (BTB domain containing 7)
- CAPZA2 (capping actin protein of muscle Z-line subunit alpha 2)
- CD4 (CD4 molecule)
- CD8B (CD8 subunit beta)
- CDK18 (cyclin dependent kinase 18)
- CNPPD1 (cyclin Pas1/PHO80 domain containing 1)
- COL11A1 (collagen type XI alpha 1 chain)
- COPS8 (COP9 signalosome subunit 8)
- CPA2 (carboxypeptidase A2)
- CUL5 (cullin 5)
- CXCR5 (C-X-C motif chemokine receptor 5)
- DDB2 (damage specific DNA binding protein 2)
- DGCR6L (DiGeorge syndrome critical region gene 6 like)
- DTNA (dystrobrevin alpha)
- DUSP7 (dual specificity phosphatase 7)
- ELAVL2 (ELAV like RNA binding protein 2)
- ENC1 (ectodermal-neural cortex 1)
- FBXO11 (F-box protein 11)
- FLNA (filamin A)
- GMFB (glia maturation factor beta)
- HAVCR1 (hepatitis A virus cellular receptor 1)
- HDGFL3 (HDGF like 3)
- HSPA13 (heat shock protein family A (Hsp70) member 13)
- IL16 (interleukin 16)
- ITSN1 (intersectin 1)
- KCNK7 (potassium two pore domain channel subfamily K member 7)
- KDM4A (lysine demethylase 4A)
- LCN2 (lipocalin 2)
- LSM14A (LSM14A mRNA processing body assembly factor)
- MARS1 (methionyl-tRNA synthetase 1)
- NPEPL1 (aminopeptidase like 1)
- P4HTM (prolyl 4-hydroxylase, transmembrane)
- PKLR (pyruvate kinase L/R)
- PLXNB2 (plexin B2)
- PPP1R14B (protein phosphatase 1 regulatory inhibitor subunit 14B)
- PRDM2 (PR/SET domain 2)
- REEP4 (receptor accessory protein 4)
- RPA1 (replication protein A1)
- RREB1 (ras responsive element binding protein 1)
- RTF2 (replication termination factor 2)
- SORBS1 (sorbin and SH3 domain containing 1)
- SOX11 (SRY-box transcription factor 11)
- TAPBPL (TAP binding protein like)
- XBP1 (X-box binding protein 1)

Down-regulated or lower (67):
- OXCT1 (3-oxoacid CoA-transferase 1)
- AFF1 (ALF transcription elongation factor 1)
- TMED10 (transmembrane p24 trafficking protein 10)
- TFDP1 (transcription factor Dp-1)
- ZNF79 (zinc finger protein 79)
- ANKRD27 (ankyrin repeat domain 27)
- CD84 (CD84 molecule)
- BTN3A1 (butyrophilin subfamily 3 member A1)
- PRUNE1 (prune exopolyphosphatase 1)
- CIB2 (calcium and integrin binding family member 2)
- CD86 (CD86 molecule)
- MYL9 (myosin light chain 9)
- CIC (capicua transcriptional repressor)
- NOX1 (NADPH oxidase 1)
- GUCA2B (guanylate cyclase activator 2B)
- ASAH1 (N-acylsphingosine amidohydrolase 1)
- ARHGDIB (Rho GDP dissociation inhibitor beta)
- ATP2B1 (ATPase plasma membrane Ca2+ transporting 1)
- ESRRA (estrogen related receptor alpha)
- ELMO1 (engulfment and cell motility 1)
- GRM5 (glutamate metabotropic receptor 5)
- IDH2 (isocitrate dehydrogenase (NADP(+)) 2)
- FGF18 (fibroblast growth factor 18)
- COA1 (cytochrome c oxidase assembly factor 1)
- OXA1L (OXA1L mitochondrial inner membrane insertase)
- ARHGEF40 (Rho guanine nucleotide exchange factor 40)
- GRK3 (G protein-coupled receptor kinase 3)
- WDR26 (WD repeat domain 26)
- CACNB1 (calcium voltage-gated channel auxiliary subunit beta 1)
- H2AC8 (H2A clustered histone 8)
- BDKRB2 (bradykinin receptor B2)
- ITGB5 (integrin subunit beta 5)
- KCTD14 (potassium channel tetramerization domain containing 14)
- HGF (hepatocyte growth factor)
- DENR (density regulated re-initiation and release factor)
- BLOC1S1 (biogenesis of lysosomal organelles complex 1 subunit 1)
- ASAP2 (ArfGAP with SH3 domain, ankyrin repeat and PH domain 2)
- GTF2A1 (general transcription factor IIA subunit 1)
- APAF1 (apoptotic peptidase activating factor 1)
- GPR25 (G protein-coupled receptor 25)
- ASB1 (ankyrin repeat and SOCS box containing 1)
- DAXX (death domain associated protein)
- NENF (neudesin neurotrophic factor)
- DDR2 (discoidin domain receptor tyrosine kinase 2)
- CDH18 (cadherin 18)
- ATP5MJ (ATP synthase membrane subunit j)
- RPN1 (ribophorin I)
- STAT5B (signal transducer and activator of transcription 5B)
- EGFR (epidermal growth factor receptor)
- COL4A6 (collagen type IV alpha 6 chain)
- BLNK (B cell linker)
- SRCAP (Snf2 related CREBBP activator protein)
- FUBP1 (far upstream element binding protein 1)
- ARHGAP25 (Rho GTPase activating protein 25)
- HROB (homologous recombination factor with OB-fold)
- BMP10 (bone morphogenetic protein 10)
- CD47 (CD47 molecule)
- BABAM2 (BRISC and BRCA1 A complex member 2)
- GPATCH3 (G-patch domain containing 3)
- AP4S1 (adaptor related protein complex 4 subunit sigma 1)
- CGREF1 (cell growth regulator with EF-hand domain 1)
- ACOT13 (acyl-CoA thioesterase 13)
- CLDN9 (claudin 9)
- PSME2 (proteasome activator subunit 2)
- HESX1 (HESX homeobox 1)
- COL5A1 (collagen type V alpha 1 chain)
- CNTLN (centlein)
